Organism: Homo sapiens
Source: BioGRID ORCS
Library: Avana (CRISPRn, knockout, Cas9)
Format: Pool, negative selection
Genes scored: 17670
Analysis: CERES
Hit criterion: Score.2 (FDR) < 0.05
Study: Meyers RM (2017), PMID 29083409

Hits (1895):
RAN, EEF2, PSMA1, POLR2L, PSMB3, WEE1, CCT3, PSMA6, TBC1D3C, SNRNP200, PSMA3, PSMD7, SMU1, EIF2S1, YARS1, SNRPD1, PSMD14, LSM2, CDK1, PDRG1, POLR1C, ANKLE2, YRDC, ETF1, PAFAH1B1,
PRPF19, VCP, FAU, ATP6V1B2, GINS2, TXNL4A, SARS1, NCBP2, CDC123, POLR2E, CHAF1B, AARS1, PSMB5, NEDD8, CDC16, RPL18, TRMT112, SS18L2, SF1, RPL12, PHF5A, RFC2, RPL4, VPS25, HNRNPK,
RRM2, ANAPC11, RNGTT, KPNB1, POLR2J, NARS1, PRPF8, KIF11, HSPA9, DBR1, SF3A1, DYNLRB1, BUB3, RRM1, LUC7L3, UTP4, SF3B3, PSMA4, RSL24D1, POLR3A, PFDN2, CDC45, TUBB, POLR2I, SNRPD2,
PCNA, CENPN, EIF3A, WDR82, FARSB, PUF60, PMPCA, SNRPB, ECT2, RPS29, NIP7, DHX37, RPL23, TARS1, RPS11, PPWD1, CDC23, PSMA2, DTYMK, TRNT1, SRSF2, LRR1, CCT4, TUBGCP2, RPS9,
NCAPG, ALDOA, NFS1, GPN1, SPC24, POLR3H, AIRIM, RPL7, WDR43, INTS9, SNRPA1, XPO1, COPB1, DPAGT1, U2AF2, RPS20, ATP6V1F, RPS16, TRAPPC3, SNRPF, XAB2, SF3A2, RUVBL1, SYS1, BUB1B,
RPL27, CDK7, NSF, ATP6V1A, MASTL, SRP54, RPS6, ATP6V0C, DTL, MAK16, DDX49, PRELID1, POLE, CNOT3, GGPS1, LYRM4, XRCC6, RBM22, POLR1A, RPL10A, SFPQ, DDX55, BUD23, ESPL1, ISCU,
DUT, UTP15, CIAO3, RPS15A, RABGGTA, SNAPC1, CHEK1, NOP58, CDC27, SF3B4, RCC1, ATP6V0B, RPL11, GINS1, RPLP2, POLE2, YJU2, COPS3, RPL8, RBM8A, SEC61A1, BUD31, SOD1, ERH, GUK1,
FBL, MCM7, MAD2L2, DONSON, AURKB, U2AF1, UBTF, COPS6, COPS5, PRC1, PPP2R1A, SBDS, PELP1, GSPT1, PSMA5, UBL5, SEC13, GTF2B, RUVBL2, CSE1L, COPG1, CHERP, SF3B5, RPL14, DHX8,
CLNS1A, SNW1, WDR18, SNRPE, KIF18A, ARL2, CDCA8, RPL18A, ACTL6A, SMC2, RPL37, DDB1, PSMD4, LTO1, MCM2, PLK1, POLR2A, TTC27, GAPDH, COPB2, PSMB2, RFC3, RRP12, TXN, DHDDS,
MCM5, POLD3, CPSF4, ALG2, TCP1, CTCF, SUPT6H, NOP56, SNRNP25, HAUS1, POLR3K, ZMAT2, DDX56, SRP14, DNAJC9, FCF1, POLR3B, DDX47, DNAJC17, SRSF7, TSR1, POLR2B, INTS11, DCTN5, ISY1,
ATP2A2, PPP4C, MTBP, TOMM22, TOP2A, RPL13, PFDN6, NUDT21, SPOUT1, ANAPC2, SSRP1, SRSF3, EIF3CL, TIMELESS, HDAC3, HNRNPH1, CCNA2, MED11, HAUS5, PSMC3, PSMA7, NCBP1, ORC6, PCBP2, ECD,
NEDD1, PRELID3B, CCT2, POLR2G, RPA1, DYNC1I2, PSMB4, PSMD13, TRRAP, PABPC1, UBR4, USP5, MARS1, DDX10, RPL9, CRCP, MFAP1, CDK9, DHX15, SNAPC5, SCAP, PMPCB, TBC1D3H, POP5, RPL19,
CIAO1, TIMM10, RPA3, CHMP6, SNRNP35, RFC5, PRPF31, ZPR1, NOP2, CHMP4B, RABGGTB, KARS1, EIF1AD, RPAP1, RPL24, OSGEP, SNU13, CDT1, LSM7, WDR7, DNM2, SRBD1, RPS13, MED30, TUBA1C,
KIF23, RACK1, RAD9A, CIAO2B, CHMP2A, WDR5, UBE2I, EIF5, TANGO6, CDC20, RPS24, PSMD6, BRF2, NOL10, RPL5, WDR55, RPA2, ALG1, CCT8, SNRPG, BIRC5, COPZ1, DDX41, PRMT1, ALG11,
CDC5L, CPSF1, RPL27A, RPS17, ATP6V1G1, RPL32, CWC22, TRAPPC11, MTOR, ARIH1, WDR77, EIF4A1, POLR3F, PKMYT1, RPP21, RBM25, PWP2, LSM8, CPSF3, MED8, HARS1, NUF2, NACA, SSU72, EIF3I,
CARS1, METTL16, DPH3, NUTF2, PRPF38A, YKT6, POLR2C, RPL3, LONP1, GEMIN5, SAE1, ELP6, DYNC1H1, WDR74, RPS27A, PCBP1, COPA, ELL, DDX54, QARS1, POLR1B, URB1, EIF2B2, ATP1A1, MTREX,
RPLP0, PRIM1, MIS18A, POLD1, EIF2B3, PPP2CA, PPP1R8, GPN2, INTS3, IARS1, VARS1, PSMG4, CDIPT, SBNO1, SMC3, NUP133, CKAP5, NAA50, ELOB, UBE2N, NUP93, RPS15, RPL17, RAE1, ARCN1,
ABCE1, RAD51, PKM, RPF2, RPE, TRIAP1, PPP1R12A, NUP85, WDR48, TONSL, MYC, DDX42, HSPE1, FEN1, HSPD1, CAPZB, XRN2, WDHD1, PGD, HYOU1, RBM14, PES1, RPS23, EIF2B1, MMS22L,
NUS1, NELFB, CSTF1, WDR12, CDC7, SACM1L, HNRNPC, NCAPH2, ZNF830, PAM16, RPS19, SDE2, PSMC5, HMGCS1, RPS25, PSMB7, CHCHD4, RPAP2, ALG14, ELP3, CPSF2, NIFK, TRAPPC4, LSM6, RPS28,
PDCD11, RPS18, EIF3G, ANKRD20A2P, EXOSC4, THOC7, COPS4, DCTN6, TAF1C, RMP64, TMED7, H3C15, SYMPK, POLR2D, SNAPC3, SLC39A7, RPL26, SRRM1, SNRPC, RACGAP1, RRS1, AFG2B, TRAPPC1, TPX2, IMP4,
RPS8, NPLOC4, DAD1, MRTO4, INCENP, EIF3D, PSMD3, ELP5, RPN1, NCAPD3, RAD21, SF3B2, SRSF1, NLE1, POLR1H, KRR1, GTPBP4, RNPC3, MEPCE, UBA2, TBCB, INTS1, TICRR, UBE2M, THAP1,
SENP6, RPL7A, LSM3, SGO1, IMP3, FDPS, PRPF6, EIF4A3, NSA2, NOL9, TTK, CDCA5, RAD51D, TLN1, TRAIP, SNAPC2, FOXD4, EXOSC6, CRNKL1, RPAIN, PHB1, NUP43, CENPW, TMA16, TAF6,
PHB2, URI1, CDC73, GNB1L, MCM4, TBL3, DCLRE1B, RPS14, ANAPC1, TOPBP1, NVL, RIC1, TOP3A, DDX23, RPS12, POLD2, DDX11, SNF8, MIS18BP1, EIF4E, EXOSC5, UFM1, SNRNP70, EXOSC2, NOC3L,
DMAP1, EIF3M, MCM6, AURKA, WBP11, PSMD11, BANF1, ILF3, LSM4, ELP1, ZC3H18, AQP7, TTC4, SLC7A6OS, PRMT5, UPF1, ARMC7, CHMP5, GRPEL1, MDN1, DDOST, CACTIN, ACTR8, EXOSC8, NOL6,
SMG6, SHQ1, RPL23A, ANAPC4, GTF3A, PPAN, SNRPD3, TINF2, UTP20, RPP40, LSM5, MVD, YEATS4, TUBG1, CSTF3, TOE1, ILF2, AFG3L2, TNPO3, NDC80, DNAAF10, NOP10, TUBGCP4, WDR3, NMD3,
TRAPPC5, IPO13, GPN3, CDC42, RBBP6, ZNHIT2, VPS4A, SAP30BP, KANSL3, NAE1, RPL38, WARS1, USP36, CENPK, RNMT, NXF1, GTF2E1, URM1, VPS28, RTCB, POLR3E, PRPF38B, CFAP298, PMF1, YJU2B,
NAT10, FERMT2, GTF2A2, RPP30, SMC4, EIF2B4, POLR1E, CTU2, METTL14, GRB2, SPC25, RPTOR, SF3B1, EPRS1, MED4, TSEN2, YARS2, CTDP1, NDOR1, PTPN23, NCAPG2, RPL35, IPO7, COPS8, CDC6,
EIF3B, EIF4B, SRSF11, WNK1, TBCD, TTI1, ATR, TIMM44, SF3A3, CINP, PPP1R10, ACTR1A, TBCA, GTF2E2, ANAPC5, AQR, CLTC, RPN2, CHMP3, ATP6V1D, OIP5, NCAPD2, TOP1, GPS1, SLU7,
MPHOSPH10, SNUPN, RRN3, EIF3E, CLP1, RPL36, AHCTF1, MSTO1, PAXBP1, VMA22, PSMC2, KRABD5, PPP1R2, NOC4L, LSG1, CMPK1, MCM3AP, DNAJA3, IPO11, CENATAC, ACTR6, CNIH4, SART1, NUBP2, MNAT1,
RBMXL1, MBTPS1, IK, PPIL4, PRPF3, BANP, MED22, SNRNP27, POLR2H, HSPA5, NR2C2AP, CMTR1, TUBGCP5, GNL2, SUPT16H, ZBTB11, PPP1R7, RAB6A, METAP2, KATNB1, ROMO1, BMS1, TPI1, GMPPB, FMC1-LUC7L2,
SRSF10, RANGAP1, GINS4, TAMM41, XRCC3, VPS33A, TRAPPC8, CDC37, RPS3, RSL1D1, POLR3C, EMC3, SEM1, PIK3C3, NRF1, RIOK2, NAPA, PCF11, CIAPIN1, RAD17, NOP14, NOP16, PSMC1, RTF2, PRPF4,
ATP6V1C1, VPS51, PPP1R11, RFT1, EXOSC7, PNKP, CTNNBL1, ST20-MTHFS, ZNG1B, SMG1, KAT8, POLR2K, SCFD1, PSMC6, GFER, NRDE2, VPS18, EFTUD2, RPL31, ESS2, ARF4, SON, MMS19, RPS2, HAPSTR1,
POLA2, HEATR1, GARS1, LARS1, RBM39, TUT1, GOSR2, RBM19, BORA, COPS2, RBBP5, CSNK2B, BRIX1, SUPT5H, PPA1, RPS5, DHX33, LETM1, INTS5, PCID2, TICAM2, EBNA1BP2, DSN1, CEBPZ, FBXO5,
SNIP1, THOC5, RPL36AL, RPP14, DARS1, CCAR1, HSD17B12, AK6, MAD2L1, DHPS, SMN2, NOL12, FAM86B1, LTV1, ACTR2, ZBTB35, CCNK, HYPK, RTRAF, NUDC, PDCD2, RPL28, STX5, HMGN2, UTP3,
BRF1, RPL15, INTS6, NUP205, MED26, RPL37A, HAUS6, DHX9, XRCC2, CNOT1, SART3, RPS3A, DOHH, UBA3, CCND1, ELP2, PSMD1, PSMB6, CHAF1A, PABPN1, PAK1IP1, UFD1, SRP72, MED17, NAA15,
SMARCB1, PTK2, CTR9, NUP214, NUP88, TKT, FDXR, USP1, CEP131, PRRC2A, EMC7, WDR33, SAP18, RNF25, FNTB, JAZF1, PSMD2, MIS12, HNRNPU, POTEG, TSEN54, RPLP1, UQCRH, POLR2F, TFRC,
EIF6, HNRNPL, USPL1, RTEL1, EIF3F, HNRNPM, PGAM1, EWSR1, NOP9, NUP160, CCNH, PSMB1, RAC1, NUP62, CCNB1, SPRTN, CUL1, KTI12, WDR70, TUBA1B, MRGBP, UBE2L3, ATF4, ASNS, EIF2B5,
VPS13D, NUP98, PLRG1, DDX51, PREB, ACTR10, AP2S1, TSPYL5, NOB1, VIRMA, GRWD1, OSTC, C19orf53, SMG5, SUGP1, RCL1, TMEM258, DENR, PYROXD1, NRBP1, UBA5, RBM17, TEX10, TIMM9, RBM28,
USP39, CDC40, DCTN2, EEF1B2, CCT5, CHD4, SETD1A, MED18, GTF2H4, IARS2, PPARGC1B, SMC6, CCT6A, FARSA, ZC3H8, PSMG3, DNAJC11, RBBP4, GBF1, KRI1, DR1, METAP1, TBCC, ATP5MF, PPIE,
CCDC174, HINFP, MOCS3, GCN1, DDX6, TSLIG3B, RIOK1, NSMCE1, CHMP7, C9orf78, SYF2, PLA2G10, GINS3, MAT2A, SNRNP40, H2BC11, EXOSC10, PFN1, ESF1, BYSL, MED7, RNF8, PLK4, H2AX, OR4F4,
DHX36, GTF3C5, BAP1, STRAP, TUBB8, RNF40, UBAP1, THOC1, HAUS4, EEF1A1, SEH1L, ZNF207, INTS14, RRP7A, PDAP1, SDAD1, VMA12, HMGB1, DHFR, INTS4, EIF4G1, PWP1, CHORDC1, TTF2, ZNF492,
RNPS1, PGS1, AP2M1, ADSL, TAF7, SPCS2, SRRT, ATL2, RPS21, DIS3, HAUS3, CDAN1, TAF5, DDX59, VPS41, ALDH18A1, ATP6V1E1, TERF2, GOLGA8K, MRPS21, U2SURP, CHTF8, LCE1C, VRK1, UTP18,
DYNLL1, XRCC5, EP400, TOMM40, SKP1, DNAJC8, USP7, CEP192, MED6, RPL6, CENPA, TPT1, PTPN11, AFG2A, GPI, CUL3, NFYC, RRP15, POP1, EMC1, BRCA2, KNL1, NHLRC2, EEF1G, RBM48,
TTI2, DDX18, SEC61G, TCOF1, EIF4G2, PI4KA, SLX9, PSTK, AGAP6, NCAPH, ATRIP, GEMIN6, RPAP3, TIPIN, GTF3C6, ERCC2, BCAR1, ALYREF, ILK, H2BC13, SKIC8, OR5K2, RARRES2, PSMC4, VMP1,
SPDL1, DDX24, BOP1, GABPB1, POP7, USP8, MVK, RPL34, SNAPC4, TAF1B, RTTN, ENO1, RPL17-C18orf32, GALP, TPR, RPL7L1, YBX1, CRKL, TFIP11, NOP53, RMI1, RPS7, SASS6, CENPT, ZMAT5,
TPRKB, NUCLEOLIN, VHL, EXOSC3, FIP1L1, EIF2S2, MAGOH, TP53RK, UTP11, ZNF236, PCYT1A, RPRD1B, MOG, SRP9, KIN, EIF5A, THAP11, SF3B6, RUMY2, TXNL4B, KDSR, SPDYE1, NOL11, NOTCH2NLA, SRCAP,
PPY, ADRM1, SAMM50, RRP9, UPF2, GMPS, TELO2, RARS1, MFN2, THOC3, RPS27, C19orf25, DPH6, HSCB, TFDP1, KANSL2, PPIL1, HAMP, CPSF6, TIMM13, UBE2C, USP37, MRPL4, CDK2, TOMM20,
PFDN5, DDX27, UBA52, XYLT2, PTPA, IFITM3, CPNE7, GGTLC2, DDX20, AHCY, WDR75, TARDBP, RFC4, POU5F1B, PAF1, NUP155, ANAPC13, FTSJ3, FAM32A, RAB18, ADAT3, COG3, EIF3H, INTS7, KANSL1,
METTL3, GNL3, LSM10, PYM1, CCDC59, SDC1, ZNF559, CHCHD1, NSMCE3, NUP54, SRFBP1, PPP1R15B, ABCF1, CCDC86, NAA20, FXN, AKIRIN2, NDC1, PXN, FGFR1, KAT5, ITGAV, PPP1CA, OR1D2, SURF6,
THG1L, ARFRP1, ELAC2, PTBP1, IPO9, RBAK-RBAKDN, REV3L, SKA3, MED21, HSPE1-MOB4, SUMO2, YY1, GET1, STT3A, RGPD6, EFL1, TUBGCP3, KDM8, SPCS3, AHCYL1, SRF, PPP1CB, ZNHIT6, NOC2L, UBE2D3,
PELO, BRAT1, UBC, NOL8, KCMF1, KIF2C, GTF2H2C, SRP68, UTP25, SMARCE1, NAA25, WDR83, IFITM2, POLR1F, ORC1, TAF10, BNIP1, GOLGA6L1, RPSA, DDA1, GET3, H2BC14, XRN1, COX5A, ORC3,
PRKRA, MCMBP, COPE, EIF1, VPS72, NELFA, COG2, ALG1L1P, GMNN, LENG8, CADM4, VPS52, EXOSC1, NBAS, RPF1, OGFOD1, MCM3, RTF1, ADAT2, URB2, HJURP, SIN3A, MAU2, LINC03124, ARPC4,
GTF2H3, MRPL34, ORC5, ANAPC10, HLA-C, RNF168, SEPHS2, LRRC37A3, PARN, GTF3C2, DDX19A, PTPMT1, TRA2B, CDK11A, POLR1G, TARS2, TRMT5, DDX1, SKP2, HGS, KIF20A, INTS8, CYCS, PDPK1, STAT5A,
ANAPC15, ATP5F1B, DNAJC19, ZCCHC9, CCNL1, ACSL3, DCTN3, GOLGA6L6, RPL41, STX18, AATF, DNM1L, NOPCHAP1, GABPA, MRPL57, RGP1, CBX1, PNO1, COX7C, NUBP1, ZNF253, PPIL2, OST4, RRP1, KRTAP4-2,
ZNF468, ACTG1, NFRKB, AGAP5, EAF1, MZT1, MYO1H, CUL2, DOLK, ELOA3BP, GJA3, NUCB1, CENPP, FAM25G, ARID3A, POTEC, H3C13, RNF14, COASY, INO80B, TSG101, BCL2L1, ICE2, ALG8, PHAX,
LSM11, ACHE, EMC4, PPP4R2, CRIPTO, ELMO2, CXXC1, DPH1, NHP2, TTC1, RPIA, RBBP8, HAUS8, ZWINT, EDC4, RFFL, SREK1, PSMD12, MRE11, CFLAR, PNN, MRPL21, TSLIG1, SETD2, NFYB,
CYP2A13, ATP5F1D, SEPSECS, YAE1, PGPEP1, CACNB3, SMNDC1, THAP12, SLC35B1, MRPL10, PDE4DIP, PPIH, TUBGCP6, OR1E2, VPS35, BRCA1, NPM1, SFSWAP, PFDN1, ZNF317, BHMT2, PALB2, TIMM29, TRAPPC2L, UTP23,
MRPS34, GPX4, EDAR, VEZT, H3-3B, LRRC37B, PRSS50, LCMT1, ZFP90, XPO5, PI4KB, SOD2, CAP1, PTCD3, NUP107, ZNG1C, CCDC78, DSCR4, GTF2A1, ORC4, ZNF254, CAND1, POLQ, IFNLR1, TNNT2,
CPOX, SLC33A1, RNASEH2A, VPS45, MAPRE1, ZNF407, KRTAP5-7, TSEN34, UTP6, COG8, NPIPA1, AAMP, MRPL33, DDX19B, GPX2, ZNHIT3, DDX21, SYT1, RPL13A, TMX2, WTAP, KIF14, SUPV3L1, DCTN4, WDR25,
ZCRB1, SLC25A25, STRIP1, DNTTIP2, RNF4, SSBP3, ZBTB17, TUBA1A, RPL35A, PDCD5, CRLS1, TAPT1, INTS15, ELAVL1, GTF2H1, USE1, PRR22, MIMS1, OR6F1, SRP19, H3-3A, CS, TEPSIN, CNOT2, RAB7A,
NGDN, LENG1, YJEFN3, CFD, RNASEH2C, ERVW-1, YEATS2, SMC5, BUB1, GEMIN4, ATP6V1H, DICER1, SLC35B2, RHEB, NAA35, OR4D9, SLC7A5, TERF1, SDHD, EPN3, CHMP1A, CFL1, SPATA31A6, ADAR, TCERG1,
NBPF3, OTOP1, MED9, ZNF676, CENPE, ZNG1E, EIPR1, SLC4A7, POT1, CBLL1, WBP1, MRPL35, WBP1L, ATP5F1E, EEF2KMT, CHGA, TAF1D, PHF12, POLR3D, UFL1, NCKAP1, CWC25, NOLC1, NUMA1, OR2T3,
NELFCD, ARGFX, H2BC4, PPIA, ARPC2, USH1G, ZNF816-ZNF321P, INO80, PRKCSH, EIF2AK4, 729574, PRDM10, GON4L, HCRTR1, SLC38A7, CYS1, H2AC4, CA5A, RFC1, YAF2, SPDYE2, DYNLT4, NPAT, CDK6, ZNF284,
ZSCAN20, TMED2, FRG2, ITGB1, RNF20, ELP4, IMPDH1, DCTN1, YPEL5, CNN2, SKA1, CD2BP2, C1D, POGZ, ZNHIT1, MTRNR2L8, LAMTOR4, SYT5, E4F1, CWC27, ERCC3, MOGS, DPY19L2, OR13D1, TAF13,
NPIPA5, OPA1, TYMS, GEMIN7, SIVA1, INTS2, CLDND1, BTAF1, TPP2, PPP2R3C, PPME1, ATXN10, GTF2F1, DNAAF5, SLC7A8, MST1, MCRS1, PEF1, CDC26, BTBD9, CYFIP1, NSMCE2, ACTR1B, EIF3J, KIF18B,
RBM4, BDP1, PDCD7, UCHL5, HOMER3, CHCHD2, RAD51C, DNLZ, EXOC7, CFAP20, PIGB, NACC1, ITGB7, RPS19BP1, NDUFS5, SET, CXCL14, SLC71A1, HEMK2, ARPC3, ZRANB2, MED20, GTF3C1, MRPL16, DPH2,
SCAF4, GPR137, C1QTNF4, MT1G, HERC2, DDX5, GARIN5A, ZBTB7A, PSME1, DIDO1, MRPL12, H2AC12, ATP5F1A, SNRPA, SLC1A5, WDR46, SRSF6, METTL23, TIAL1, STON1-GTF2A1L, RAD1, NDST2, NBEAL1, SPTSSA, STARD7,
CNP, ARMC6, H2BC6, CCT7, EFR3A, CENPH, ARRB1, INS, SCD, CTU1, EIF5B, GOLGA6A, STRN, EPS8L3, MED28, EEFSEC, WDR73, GANAB, SDHAF2, ZFC3H1, TENT4B, GLE1, BAK1, TSSK6, TEX29,
WSCD2, GTF3C3, AARS2, SMAGP, NUDT4, H2BC3, MYBBP1A, EXOC4, OR7A17, GZMH, MT2A, GTF3C4, KHDRBS1, MICOS13, MRPS11, CENPS, NOM1, GTF2F2, MRPL43, SRPRA, ETFB, RBM42, TOR2A, YTHDC1, MRPL49,
STIMATE-MUSTN1, DOLPP1, GSTT2B, LRWD1, ACTR3, DHFR2, SLC16A5, TUBB3, HMGA1, AASDHPPT, MRM2, RHOQ, PPP6C, REV1, PSMG1, NUMBL, CEP43, NFKBIE, GAK, PRAMEF17, OR7D4, MXRA7, TMEM82, TRIR, LTBP3,
TEDC1, SNRPB2, CCS, IFT70A, GTF2H2, SLC31A1, TMEM184A, HNRNPA1L2, DOCK6, FAM161B, KLC2, DPPA2, TIMM22, ZNF763, CLASRP, PFDN4, GATAD2A, BARD1, ESRRA, FNTA, COA7, PSTPIP1, NKAPD1, GSDMA, DRAP1,
HS6ST1, ACIN1, HMGCR, ZNF506, EMC6, VPS37C, BRD4, RHOA, MRPS5, SOCS3, IYD, AAAS, PNISR, MT1H, FOXD4L6, HSP90B1, EIF4EBP1, ZNF692, KRT18, OR2T4, PSMG2, PDCD6IP, BCLAF1, SIGLEC14, NOS1AP,
SUGT1, NSMCE4A, MEX3A, SEC61B, LIN9, TIPARP, USF2, MRPL27, DDX46, CWF19L2, TAF8, TRMT6, TSFM, NCOA4, STXBP1, MRPL39, ZNF574, MTRNR2L1, FBLIM1, TAF1A, UBE2S, SUPT4H1, BICDL2, POLG2, UQCRC2,
SEC24A, RRP36, MYADM, NDUFAF8, MRPS27, RBM33, MRPL15, MRPL53, OR2T5, KRTAP9-4, SCRN2, SGPP1, CTDNEP1, ASB4, NSRP1, DLG1, ZFP69B, NPIPB5, ADPRS, RPL30, PRPF40A, ATP5PB, ATMIN, WDR86, KIFC1,
SLBP, KGD4, WDR1, DPPA5, HIRA, SLC25A10, NDUFB3, POLRMT, CENPL, BUD13, KMT2D, OR2A1, RPL29, TNNI3, UBXN4, C11orf68, PSME2, DCPS, CFAP97, SNRNP48, MLST8, MATN3, TRAF2, PPRC1, KIF22,
ZNF273, MDC1, ACTR5, THOC6, OR4C46, TVP23C, HOXA11, VPS16, CTAGE9, ZNF835, TUBB1, ISG20L2, ASF1B, EXOSC9, NDUFAB1, KLHL11, MRPL54, POTEH, GOLGA8R, SRPRB

Screen: Cell-essential genes in 59M
To identify gene hits at an FDR < 0.05, ORCS estimated FDRs for the CERES Avana dataset using customized gold-standard positive and negative sets of genes. The custom positive set included genes essential in at least 90% of cell lines in both the CERES Avana dataset (PMID:29083409) and the 10 lines included in Bertomeu et al. (PMID:29038160). The custom negative set included genes essential in zero cell lines from one of the two datasets and in <=10% of the other dataset.
Cells: 59M (Ovarian Cancer Cell Line)
Setup: Timecourse, 21 Days
Phenotype: cell proliferation
